Bosentan
Homo sapiens, Enrichr library LINCS L1000 Chem Pert Consensus Sigs

Set type: genes differentially expressed after treatment with a drug or compound
Resource: https://maayanlab.cloud/sigcom-lincs/#/Download

Up-regulated or higher (247):
ABHD3, ACLY, ACOT7, ADARB1, ADCY1, ADIRF, AIM2, ALB, APOB, APOH, AQP1, AQP3, ARHGAP15, ARNT2, ASPH, ATAD2, ATP2A3, BAMBI, BHMT, BIK, CA2, CALCRL, CALD1, CAMSAP2, CANT1,
CASP2, CAST, CBS, CCDC86, CCL19, CCNA1, CCNA2, CCNB1, CCNE2, CCT2, CCT8, CD40, CD79A, CD93, CDC25B, CFAP298, CFH, CHN1, CHN2, CKB, CKS1B, COBLL1, COL15A1, COL1A2, COL3A1,
COL4A5, COL6A3, COL7A1, CPE, CPS1, CREB1, CRELD2, CSGALNACT1, CXADR, CXCL10, CXCL11, CXCL13, CXCL9, CYCS, DNAJA1, DNMT1, DTL, EAPP, EIF2S3, EIF3G, EIF5A, EPB41L4B, ESPL1, ETS2, FABP5,
FBXL12, FGFR2, FGFR3, FKBP4, FKBP5, FMO5, FN1, FUCA1, GBP1, GCH1, GNAI1, GNMT, GOLIM4, GPC3, GRB7, GRP, GRWD1, GSR, GUCY1A1, HAT1, HIC2, HMGB1, HMGCS2, HMGN3, HNRNPA2B1,
HNRNPM, HSPA4, HSPH1, ID1, IDO1, IFRD2, IGSF3, IK, IMP4, INA, INHBB, ISG15, ITGA6, JCHAIN, KANK1, KMO, KRT13, KRT17, KRT81, LAP3, LUM, LYZ, MAFB, MAGEA3, MAGEA6,
MARCKS, MCM2, MCM5, MET, MICAL2, MKNK2, MS4A1, MYBL2, MYCL, MYO1B, MYRF, NELL2, NGDN, NKX3-1, NLRP2, NPRL2, NR2F1, NUDC, NUDT1, NUSAP1, NVL, OAS3, ODC1, OSBPL10, OXA1L,
PACSIN2, PAX5, PBK, PBX3, PDCD6, PDGFC, PDGFD, PEG10, PER3, PFDN2, PIK3CA, PIP, PLA2G4A, PLCXD1, PLVAP, PLXNB2, PNN, PNOC, POLR1C, POSTN, POU2AF1, PPL, PPOX, PPP1R1A, PPP1R3C,
PPP3CA, PRMT5, PRPF4, PRPS1, PSCA, PSMC3, RAB21, RNF128, RRS1, RSAD2, RSL1D1, RTN1, SCARB2, SELP, SERPINA1, SERPINB5, SERPINI1, SGCE, SH3BP4, SHC1, SIRT3, SKAP2, SLBP, SLC16A1, SLC1A1,
SLC20A1, SLC22A4, SLC25A13, SLC30A1, SNAP25, SNRPD3, SNX13, SOX9, SPINK1, SPRR3, SRC, SRM, STC1, STEAP3, SUN1, SUV39H1, SV2B, SYNPO, TAP1, TBC1D9, TENT4A, TESK1, TFR2, TFRC, TGFBI,
THBD, THY1, TIAM1, TMEM47, TMSB15A, TNFSF10, TOR3A, TOX3, TRIM14, TTR, TUBG1, UAP1, UBE2C, UGT2B28, USP21, VDAC1, WNT5A, XPO7, XRCC6, ZNF232, ZNF395, ZNF665

Down-regulated or lower (246):
VAV3, TACSTD2, TARBP1, RHOB, FABP7, ABCB1, CYBA, S100A12, ALDH2, NFATC3, DERA, FLG, PTX3, RCN1, MLPH, EDN3, CDK19, RPRD2, BPIFA1, STAR, CLIC5, CDKN1A, STK38, PIH1D1, ST6GALNAC2,
PPFIBP1, TM9SF3, GSTP1, ASCL1, SMURF2, CRLF1, STK26, SFTPD, C2CD2, HOPX, PLD3, NINJ2, CXCL6, CCL20, TYROBP, CST3, PGAM1, AGAP1, NMT2, ITGAM, CD69, SOAT1, CXCL2, APMAP, NFAT5,
CCN2, GTPBP8, KBTBD11, HMOX1, KLF2, DSG1, CHRDL1, ISLR, HP, TFF1, LGR5, LTF, MYO5A, ARPP19, SFRP4, SRPX, SRSF5, JUND, LGALS1, EMX2, FPR1, MRPL33, PAM, GADD45B, AOC1,
GSTA4, AAMDC, WFDC2, DDX3Y, CD55, FOSL2, PAK1, GOLGA8H, TSC22D2, KLK11, CLDN3, SERPINB1, PLIN2, PLA2G2A, FAM169A, TACC1, CXCL5, SATB2, GRIA2, DNAJB9, YBX3, SRPX2, FXYD3, TNFRSF1A, ALDH1A2,
ATP6V0E1, BAALC, ETNK1, COMP, MYL6B, GPX3, PNKP, AQP4, PYROXD1, PDHX, NPC2, IGFBP4, CXCL8, CCND2, VAPA, TYRP1, SCD, BABAM2, MYO6, WIF1, HGSNAT, CHPT1, MACF1, IFI27, PLOD2,
TMCC1, SQSTM1, VSIG4, PPARG, TSPAN5, RORA, NDUFA3, SPINK2, EMP3, CRYAB, PDZD8, MARCO, CXCL3, SCRG1, CLEC11A, GYG1, LAPTM4A, ENO2, SOX17, B4GALT6, IRS2, GNLY, TUBA1A, PAGE4, DLD,
EPHX1, MGST3, AREG, HTATIP2, TFPI, MRPS16, ZNF226, SMYD3, RUBCNL, SLC5A6, PGGHG, OPN3, CD300A, NFASC, AGTPBP1, GPX1, CYP1B1, HSD17B11, ME1, GABARAPL1, MSLN, SLC15A2, CRABP2, FBXO11, NPR3,
MYB, CTSD, ARID4B, SFTPB, SCNN1A, TRIM8, COX7A2L, PRR5L, NEDD9, PEG3, PRKCQ, CD34, AGR2, FKBP14, PNMA2, PCP4, PYCARD, HTR2B, MAGED1, GPER1, ECHDC2, SPON1, RNF130, TFF3, SPON2,
NKG7, LILRA2, CTNNA2, CXCL1, PLAUR, MSX1, AMOTL2, CCSER2, MS4A3, DRAM1, MTA1, NMB, RABAC1, LCN2, MICB, AGA, FYN, PLAC8, BCL2A1, RPL36, LY6D, BCL2L13, NPTX2, ANXA6, RBP1,
TGFBR3, MXRA7, ASXL2, MBOAT7, DYNC1H1, EIF1AY, S100P, PDGFRA, LYN, FAM171A1, ESR1, ANK2, TNFAIP3, MPPED2, ITGA4, ENC1, UBR4, DHRS7, ENPP4, FGFR1, CELF2
